RNF112
Homo sapiens, CM4AI KOLF21J CRISPRi Gene Perturbation Atlas, Harmonizome

Up-regulated genes (308):
PAPOLB, CHRNA10, SIX3, SPDYE16, KLK11, TDRD6, MAP3K7CL, PDLIM3, SP5, LINS1, STMND1, VSX1, PGC, SPEF1, ALDH3B1, CCDC42, ATOH8, ANKIB1, TRHR, KCNN4, FMO2, MNX1, MIA, SURF4, CEP295NL,
CLEC18B, P2RX1, NT5DC4, ZNF621, CATIP, MARCOL, H2BC14, LRRC14, TNFRSF19, NAA11, WFDC11, WT1, PDF, CNTN6, CATSPERH, AKIRIN2, ETV3L, EBF2, TSLIG2, TEX12, KLHL41, ZBTB41, ESX1, DMRTC1B, OR2A7,
ACSM1, GNGT2, DNAAF6, RNFT2, TAF6, IL10RA, CCNI2, MAGIX, GCC2, TLE7, SLITRK1, SLC46A2, OVOL3, GUCY2F, DPM1, TMPPE, FXYD3, LY6G6F, ITGA10, PSMA8, CHRNB3, TMEM200A, H4C5, UNKL, KY,
SCAF4, POMK, ATP10B, ALDH3A1, HK3, COPS5, EPHX4, KCNA1, DNAH8, R3HDML, SAXO5, CST4, OR6B1, MAJIN, BDKRB1, FAM187B, RTL9, NCF1, DCAF16, ETFRF1, POU4F2, OR2V2, AOC1, LY6G5C, RERGL,
CPHXL, PLSCR5, DHRS9, PRSS57, ACR, KCNA5, DOC2B, HAUS2, EPHB3, H1-3, PRB1, ELMOD1, DENND5A, SLITRK6, AIFM3, CLDN18, SYTL5, ISY1, RNF222, UROC1, MEPCE, MAG, CLDN9, TRIM74, VSX2,
GMNC, ZXDA, EDAR, CLNK, RAB41, RPL3L, ADGRG7, STMN4, SPINT4, SPATA22, ANXA2R, SEMA4B, TSPEAR, NUTM2A, BIK, ENDOU, MAFF, RNASE9, FGF8, NKX6-1, XRCC1, OR10H5, SOCS1, BNC1, SPTLC3,
SH2D1B, WNT3A, OR52H1, KCNE2, SPTBN2, CELF2, PTGER4, GPT, DEPP1, IFI16, COX8C, AKR1C2, SRP54, TMPRSS3, MYH7B, DCT, PDCL2, MYO10, FRK, ETNPPL, ABHD12B, FAM90A12, SLC6A2, SCIN, KCNK9,
TCTN3, ALOXE3, DDX43, LTB, KLF2, GPR62, ART1, GP1BB, SP100, SPEM1, CLEC4G, EDNRB, HLA-DMA, RBM27, CLPTM1, SAA4, PCDHGB1, DNAJC12, A3GALT2, TTC16, VANGL2, RNASE6, LMOD3, SPMIP3, CNGA1,
EPB41, ANKRD65, MAGEB1, OR2L2, MRPL50, CUL3, SLC6A9, WFDC6, MT2A, ITK, CRH, PRR15L, NES, FRG2C, C3orf49, HLA-DPA1, GAP43, OR2J2, FOXN3, PTPRC, KAT14, GPR61, CCR9, ACVRL1, TENM2,
FBXO21, SOCS7, FAM90A1, LKAAEAR1, UQCRHL, AEBP2, DEFB108B, SLC35A5, OR6C4, C11orf91, CHRNA7, PTCRA, SRRD, GLYATL1B, AMER3, KLK7, ABCA8, H3C13, NRN1, ZNF799, PEAK3, UBQLNL, ARHGAP12, MYL5, BCO2,
AMDHD1, USHBP1, HCLS1, TRIM17, APOBEC3F, GPR37L1, CA11, TMEM88, ELAVL4, GJC2, PTP4A1, DNAI7, ESPNL, LGI3, FOXC1, CWC27, MSI2, COX7B2, HORMAD1, MZB1, EZHIP, SLC22A9, FOXL1, CARD18, HAS1,
PITPNB, HUS1B, EMCN, CPHXL2, FAM186B, GBP4, CLEC5A, CMKLR2, LCN10, SIGLEC1, PLGLB2, MAEL, SYNC, ADAM2, ADRB1, RNASE11, WIPF3, TRPM1, IGFL2, SCAPER, DCAF4L1, PSMD14, SPACDR, ARHGEF28, CD101,
TMPRSS15, DAG1, THPO, ASTL, DRICH1, NXPE3, LRRN4, GDPD3
